Organism: Homo sapiens
Source: Enrichr library LINCS L1000 Chem Pert
Set type: genes differentially expressed after treatment with a drug or compound
Resource: https://clue.io/

Up-regulated or higher (84):
- ADCY9 (adenylate cyclase 9)
- AFF1 (ALF transcription elongation factor 1)
- AGER (advanced glycosylation end-product specific receptor)
- AHCYL2 (adenosylhomocysteinase like 2)
- AMZ2 (archaelysin family metallopeptidase 2)
- ANKRD34C (ankyrin repeat domain 34C)
- AOX1 (aldehyde oxidase 1)
- APOE (apolipoprotein E)
- ARHGDIA (Rho GDP dissociation inhibitor alpha)
- ASS1 (argininosuccinate synthase 1)
- ATP2B1 (ATPase plasma membrane Ca2+ transporting 1)
- ATP6V0A1 (ATPase H+ transporting V0 subunit a1)
- ATP8A2 (ATPase phospholipid transporting 8A2)
- ATXN2L (ataxin 2 like)
- BCKDHB (branched chain keto acid dehydrogenase E1 subunit beta)
- CACNB2 (calcium voltage-gated channel auxiliary subunit beta 2)
- CALHM2 (calcium homeostasis modulator family member 2)
- CD44 (CD44 molecule (IN blood group))
- CD68 (CD68 molecule)
- CDKL3 (cyclin dependent kinase like 3)
- CIB2 (calcium and integrin binding family member 2)
- CRAT (carnitine O-acetyltransferase)
- DOCK2 (dedicator of cytokinesis 2)
- DPT (dermatopontin)
- DTX2 (deltex E3 ubiquitin ligase 2)
- EID1 (EP300 interacting inhibitor of differentiation 1)
- EPS8 (EGFR pathway substrate 8, signaling adaptor)
- ERAL1 (Era like 12S mitochondrial rRNA chaperone 1)
- ERC2-IT1 (ERC2 intronic transcript 1)
- GNA15 (G protein subunit alpha 15)
- HNRNPA3 (heterogeneous nuclear ribonucleoprotein A3)
- ICAM1 (intercellular adhesion molecule 1)
- IFNW1 (interferon omega 1)
- IGF2R (insulin like growth factor 2 receptor)
- IGFALS (insulin like growth factor binding protein acid labile subunit)
- IL16 (interleukin 16)
- ITGA2B (integrin subunit alpha 2b)
- ITGB4 (integrin subunit beta 4)
- JAG2 (jagged canonical Notch ligand 2)
- KAT7 (lysine acetyltransferase 7)
- KCTD7 (potassium channel tetramerization domain containing 7)
- KHDRBS3 (KH RNA binding domain containing, signal transduction associated 3)
- KIF18B (kinesin family member 18B)
- KLKB1 (kallikrein B1)
- LDHA (lactate dehydrogenase A)
- LILRA6 (leukocyte immunoglobulin like receptor A6)
- LIMCH1 (LIM and calponin homology domains 1)
- MAPRE3 (microtubule associated protein RP/EB family member 3)
- MAU2 (MAU2 sister chromatid cohesion factor)
- MICALL1 (MICAL like 1)
- MSX1 (msh homeobox 1)
- NABP2 (nucleic acid binding protein 2)
- NPBWR2 (neuropeptides B and W receptor 2)
- NPEPL1 (aminopeptidase like 1)
- NR3C1 (nuclear receptor subfamily 3 group C member 1)
- NR3C2 (nuclear receptor subfamily 3 group C member 2)
- NR4A3 (nuclear receptor subfamily 4 group A member 3)
- NRIP2 (nuclear receptor interacting protein 2)
- NRIP3 (nuclear receptor interacting protein 3)
- NUP210 (nucleoporin 210)
- PATJ (PATJ crumbs cell polarity complex component)
- PHC1 (polyhomeotic homolog 1)
- PKLR (pyruvate kinase L/R)
- PMP22 (peripheral myelin protein 22)
- POLB (DNA polymerase beta)
- PRAMEF11 (PRAME family member 11)
- PRDM5 (PR/SET domain 5)
- PRPF18 (pre-mRNA processing factor 18)
- PRY (PTPN13 like Y-linked)
- PTMA (prothymosin alpha)
- PTPRC (protein tyrosine phosphatase receptor type C)
- RAB11FIP2 (RAB11 family interacting protein 2)
- REEP4 (receptor accessory protein 4)
- RELB (RELB proto-oncogene, NF-kB subunit)
- RPA1 (replication protein A1)
- RRP12 (ribosomal RNA processing 12 homolog)
- SLC1A4 (solute carrier family 1 member 4)
- SLCO5A1 (solute carrier organic anion transporter family member 5A1)
- TGFB2 (transforming growth factor beta 2)
- TGFBR2 (transforming growth factor beta receptor 2)
- TIMP3 (TIMP metallopeptidase inhibitor 3)
- WASHC3 (WASH complex subunit 3)
- WNT7A (Wnt family member 7A)
- WSB2 (WD repeat and SOCS box containing 2)

Down-regulated or lower (124):
ARID5B DPYSL3 CARMIL1 APBA1 NOSIP ADAM22 SKIC2 PVRIG GADD45A FBXL12 ICAM1 ATXN7L1 ARSL FTCD PTPRK LYRM1 SORBS3 ARHGAP25 STAT3 JADE2 ESR1 HEMK1 GBX2 MELK CALU
CRBN SLC25A14 CCL25 IGSF9B CD59 CCND3 BCR ANGPTL2 ABCA1 CCHCR1 RPN1 SFN ANKRD36BP2 BLK PSMD9 REX1BD GMPPB TP53BP1 ANKRD10 CACNG4 FOXG1 C3 DNAI2 SYP CORO1A
ABCD2 HOMER2 B4GALT1 CELF3 POLG2 COPS7A CD6 ELAC1 PTK2B ATAD3A KHDC4 AKR1C1 LIPA AMDHD2 LRPAP1 ARRB2 ASB1 AOAH JPT2 DUS1L ANXA11 SH3BP5 ANXA5 RFC2 HROB
REG1CP ZNF586 AQP4 GLRA3 KIF14 CHI3L1 COA1 RALA CACNA1I CEP85 DNAJA3 RAC2 DSG2 GTF3C5 GULP1 CLINT1 CTRL CASP6 CHD7 CRB1 RECK TWF2 GRTP1 KLHL21 APLP2
EED NNT STAT5B AOC4P CLEC16A APOM ARL15 BABAM2 EVL CYLD KXD1 EGFR AICDA TMCO1 FKBP4 ADD3 EIF4A1 ASMTL-AS1 AQP1 FDFT1 GP2 TLCD3A YJU2 SMNDC1

Set: CPC014 HA1E 6H-p8624-10.0
